Gene list: Lead (II) Acetate-200 mg/kg in Saline-Rat-Liver-1d
Species: Rattus norvegicus
Database: Enrichr library DrugMatrix
Set type: genes differentially expressed in rat or human cells and tissues after a compound
Resource: https://ntp.niehs.nih.gov/drugmatrix/

Up-regulated or higher (313):
Abcb6, Abcc2, Abcc6, Abhd14b, Abhd8, Acaa1b, Acaa2, Acadl, Acox2, Acsl4, Acy1, Acyp1, Adamts1, Adi1, Agxt2, Ahcy, Aif1, Akr1a1, Akr1d1, Alad, Alb, Amacr, Ap2m1, Apoa1, Apoa2,
Apoa5, Apoc1, Araf, Arf4, Asgr1, Asgr2, Atp13a1, Atp5mc1, Atp5mc2, Atp5pb, Atp6v0b, Azgp1, Baat, Babam2, Bles03, Bmp1, Bola1, Bsg, C13h1orf115, C1qa, C1qb, C1qc, C4bpa, C4bpb, C9h2orf69,
Ca3, Canx, Carhsp1, Cavin3, Cd14, Cd63, Cd74, Cdc42, Cdc42ep4, Cenatac, Cept1, Ces1c, Cib1, Cisd3, Clec4f, Clpx, Clu, Cmpk1, Col18a1, Cope, Cops9, Copz2, Cox18, Cox5a, Cpn1,
Cpt1a, Crem, Crym, Csad, Cstb, Cth, Ctsl, Ctss, Cxcl1, Cxhxorf38, Cyb5a, Cyb5b, Cyp1a2, Cyp2c11, Cyp2c22, Cyp2c6, Cyp3a18, Cyp3a23-3a1, Cyp4f6, Cyp51, Ddc, Decr1, Dhrs1, Dnajc12, Dnajc3,
Dnase1l3, Dpyd, Dram2, Eef2, Emc3, Enc1, Enpp2, Ephx2, Erp29, Fabp7, Fads1, Fbxl5, Fcgrt, Fcna, Fkbp1a, Fmo5, Furin, Gadd45a, Gc, Gck, Gjb1, Glmp, Glyatl2, Grn, Gstm1,
Gstt3, Gucy1b2, Haao, Hao2, Herpud1, Hhex, Hp, Hpn, Hprt1, Hsd17b2, HSD3B, Hsd3b7, Hspa8, Htra1, Icam1, Id3, Idi1, Insig2, Irf2bpl, Irf7, Irf9, Isca2, Itga7, Ivd, Ivns1abp,
Kcnt1, Khk, Klf9, Klhl24, Pnp, Klkb1, Kmt2b, Kti12, Lage3, Lamp1, Lamp2, Lamtor1, LOC100125365, LOC100910973, LOC366772, LOC498277, LOC679725, Lrp1, Lsr, Lurap1l, Macrod1, Maob, Map2k1, Map2k5, Marchf6,
Mat1a, Mbl1, Mfn2, Mfsd2a, Mgat1, Mrfap1, Mrpl17, Msmo1, Mst1, Naxd, Naxe, Ndufb11, Nedd8, Nfib, Nherf1, Nipsnap3a, Nme3, Npm1, Nqo1, Nr1h4, Nr1i2, Oas1k, Orm1, Osbpl9, Paox,
Pbld1, Pdcd2, Pemt, Pfdn5, Pgam1, Pigr, Pkdcc, Plac8, Plekhf1, Plg, Plpp3, Plrg1, Pnrc1, Pc, Ppp1r3c, Ppp2r1b, Prdx2, Proc, Prodh2, Psma6, Psmb10, Psmb3, Psmb7, Psme1, Psme2,
Ptpn6, Pxmp4, Rab11a, Rack1, Rarres2, Rbm17, Rbp1, Rbpms2, Rdh11, Retreg1, Retsat, RGD1561181, RGD1564906, RGD1565157, Rnf5, Rpl10a, Rpl12, Rpl6, Rps15, Rrp15, RT1-Da, S100a4, Sar1b, Sc5d, Scarb1,
Sdf2l1, Sdf4, Sec11a, Selenof, Selenow, Sephs2, Serpina10, Serpina3c, Slc10a1, Slc22a1, Slc40a1, Slc66a2, Slc6a13, Slc7a9, Smad5, Smagp, Sod1, Spp2, Ssr2, Stat2, Stbd1, Stmp1, Stradb, Strip1, Sub1,
Sult1b1, SULT1C1, Sult1e1, Sult2a1, Tagln2, Tceal9, Tent2, Tfg, Timm23, Tmcc2, Tmem14c, Tmem176a, Tmem50a, Tmt1a, Tnfrsf9, Tob2, Trir, Tsku, Tst, Ttc1, Txn1, Tyrobp, Ube2b, Ube2r2, Ubl4a,
Ugt2b15, Unc50, Upb1, Urod, Use1, Usp18, Vps25, Vps29, Wbp2, Yipf5, Ypel3, Zfp189, Zfp354a

Down-regulated or lower (287):
Aadat, Acads, Acadvl, Acly, Acox1, Acsl1, Adh1c, Adora3, Adtrp, Agt, Aifm1, Ak2, Akap4, Akr1c3, Aldh3a2, Aldh6a1, Amfr, Ang, Aox1, Apcs, Apoe, As3mt, Atp5f1a, Atp5f1c, Atp5mc3,
Atp5mf, Atp6ap2, Bkgd, Bri3, C1qbp, C3, C9, Capn15, Cbs, Ccl6, Cd3d, Cdc50a, Cdo1, Cdv3l1, CES5, Chpt1, Ciao2a, Cisd1, Clta, Cltc, Commd5, Cops2, Cox7b, Cp, Cpb2,
Cpped1, Cxcl12, Cyp2e1, Cyp7a1, Dapk1, Degs1, Dgat2, Dhtkd1, Dohh, Dpp4, Dynlt3, Echdc2, Eci3, Eef1b2, Ei24, Eif3h, Eif5, Eif5b-ps1, Emc2, Enpp3, Ephx1, Esd, Etfb, Ethe1, Fabp1,
Fam120a, Fam162a, Fasn, Fbp1, Fetub, Fgb, Ftcd, Fth1, G0s2, G6pc1, Gars1, Gbe1, Gcgr, Gckr, Gclc, Ghdc, Glod5, Gls2, Gnmt, Grhpr, Gsta2, Gsta3, Hacl1, Hadhb, Hal,
Hibadh, Higd2a, Hmgb1, Hnrnpf, Hnrnpk, Hrg, Hsbp1, Hsd17b10, Hsd17b12, Hsd17b6, Hspa5, Hspb3, Id2, Immt, Inhbe, Ip6k1, Itih4, Kank1, Kcna2, Kdelr1, Kdelr2, Kgd4, Kmo, Larp4b, Lcat,
Ldha, Ldhal1, Lipc, Lypla1, Maf1, Mal2, Man1a1, Manf, Me1, Mgat3, Mgat4b, Mgst1, Mien1, Mif, Mogs, Mrpl11, Mrpl27, Mrpl53, Mrps16, Mrps28, Mrps5, Mtarc2, Ndfip1, Ndufa3, Ndufb10,
Ndufb5, Ndufb7, Ndufb8, Ndufs2, Ndufs7, Ndufv2, Nfe2l2, Nit1, Nit2, Nlgn2, Nme2, Nop10, Npc2, Nptxr, Nr1h3, Nrep, Oaf, Os9, Otc, P4hb, Pabir1, Pacc1, Pah, Park7, Pcbp1,
Pcca, Pccb, Pck1, Pdcd6, Pdia3, Pecr, Peli1, Perp, Pgap6, Pgk1, Pitpnb, Pitrm1, Pklr, Plau, Pmpca, Pon1, Popdc2, Ppcs, Ppif, Ppp2cb, Ppp4r3a, Prdx1, Prph, Psmb4, Pts,
Pxmp2, Rad23b, Ran, Rbbp7, Rbis, Rhot1, Rida, Rmnd5a, Rnase4, Rnf130, Rpl10, Rpl18, Rpl23, Rpl29, Rpl32, Rpl39, Rps17, Rps19, Rps20, Rps3a, Rps5, Rps6, Rps8, Rpsa, Rtcb,
Samm50, Scp2, Sdhb, Sdhd, Selenoh, Selenop, Serp1, Serpind1, Serping1, Shmt2, Sigmar1, Slc22a18, Slc25a25, Slc38a3, Slco2b1, Smap2, Smim14, Snw1, Son, Sparc, Sqor, Srd5a1, Srsf5, St3gal6, Stac3,
Stard10, Stmn1, Suclg1, Sult1a1, Sumo3, Tacr1, Tars1, Tcp1, Tgoln2, Timm13, Tm4sf4, Tm9sf2, Tmem150a, Tmem205, Tmem97, Tpt1, Tram1, Tsc22d1, Tspan3, Tspan31, Ttc13, Tubb4b, Txndc15, Ugp2, UGT1A6,
Uqcrc2, Uqcrh, Urah, Vdac3, Vtn, Wdr1, Wsb2, Xylb, Ybx1, Ybx3, Zc3h15-ps3, Zfp36l1
